CPC015 A549 24H-chloroguanide hydrochloride-10.0
Homo sapiens, Enrichr library LINCS L1000 Chem Pert

Set type: genes differentially expressed after treatment with a drug or compound
Resource: https://clue.io/

Up-regulated or higher (60):
DNAJC9, ABAT, ATP5MJ, RPA1, CACNA1I, ALDH9A1, INF2, ZSWIM1, ACOX1, NPFF, P2RY2, RAB4A, ADARB1, ATXN2L, ZWINT, NQO2, CCDC144A, RBCK1, ATP5F1D, CELF3, WSB2, NRF1, CLEC1B, DPT, ARID1A,
ASCL1, APBA1, ALDOA, MYC, ZNF329, AUP1, PID1, NR0B2, TIPARP, NPEPL1, GZMB, ING1, REEP4, ERG, GNAT1, CASP1, MPP3, TAX1BP1, PKLR, AGER, COL4A3, EPHB2, ESR1, RREB1, SLC27A3,
CCDC25, NPM3, WNT7A, P2RY14, RNF19A, KRT31, TNFAIP8, ACO2, BMP3, LRFN4

Down-regulated or lower (41):
ITIH3, ARHGAP35, GREM2, ODR4, JHY, ANKRA2, AZGP1, AGL, GAPDH, XBP1, TAF1A, HGF, EFCAB11, ADAM10, HSPA1A, MACROH2A2, EPAS1, CLCNKB, HLTF, DNAJB5, PTMA, H3C11, AP1M2, SPX, AQP1,
CIAO3, COL19A1, CARMIL1, CALU, C6orf62, ALDH7A1, CDK10, USP6NL, SH3BP5, DDX27, HNRNPH2, EIF2B3, ANAPC5, KRT4, EPHA3, CLPTM1
